# Negative regulators of PD-L1 expression in HMEC

Organism: Homo sapiens
Source: BioGRID ORCS
Library: Tumor Suppressor Gene (TSG) targeted library (Elledge, 2022) (CRISPRn, knockout, Cas9)
Format: Pool, phenotype screen
Genes scored: 498
Analysis: MaGeCK
Hit criterion: Score.2 (p-Value) < 0.0125
Study: Oreskovic E (2022), PMID 35149558

Hit genes are those whose KO results in high PD-L1  expression, suggesting the gene normally negatively regulates PD-L1 expression

Hits (25):
- TBX3 (T-box transcription factor 3): MaGeCK Score 2.06e-08
- IRF2 (interferon regulatory factor 2): MaGeCK Score 2.09e-08
- KMT2D (lysine methyltransferase 2D): MaGeCK Score 4.95e-07
- ARID2 (AT-rich interaction domain 2): MaGeCK Score 5.08e-06
- SRSF1 (serine and arginine rich splicing factor 1): MaGeCK Score 6.82e-05
- NF2 (NF2, moesin-ezrin-radixin like (MERLIN) tumor suppressor): MaGeCK Score 9.9e-05
- AXIN1 (axin 1): MaGeCK Score 0.000105
- EPHA2 (EPH receptor A2): MaGeCK Score 0.000134
- PNISR (PNN interacting serine and arginine rich protein): MaGeCK Score 0.000189
- EP300 (EP300 lysine acetyltransferase): MaGeCK Score 0.000264
- TTK (TTK protein kinase): MaGeCK Score 0.000334
- CCPG1 (cell cycle progression 1): MaGeCK Score 0.000393
- AAMP (angio associated migratory cell protein): MaGeCK Score 0.000425
- SIN3A (SIN3 transcription regulator family member A): MaGeCK Score 0.000486
- VAMP1 (vesicle associated membrane protein 1): MaGeCK Score 0.000644
- USP28 (ubiquitin specific peptidase 28): MaGeCK Score 0.00106
- SOX9 (SRY-box transcription factor 9): MaGeCK Score 0.00111
- UPF3B (UPF3B regulator of nonsense mediated mRNA decay): MaGeCK Score 0.00129
- STAG2 (STAG2 cohesin complex component): MaGeCK Score 0.00142
- TNRC18 (trinucleotide repeat containing 18): MaGeCK Score 0.00143
- ZC3H18 (zinc finger CCCH-type containing 18): MaGeCK Score 0.00157
- KDM6A (lysine demethylase 6A): MaGeCK Score 0.00173
- ERRFI1 (ERBB receptor feedback inhibitor 1): MaGeCK Score 0.00177
- RASA1 (RAS p21 protein activator 1): MaGeCK Score 0.00181
- RAD21 (RAD21 cohesin complex component): MaGeCK Score 0.00188

Cells: HMEC (Mammary Epithelial Cell Line)
Setup: Timecourse, 24 Hours
Phenotype: protein/peptide accumulation
